WRAP73
Homo sapiens, Harmonizome dataset CM4AI KOLF21J CRISPRi Gene Perturbation Atlas

WD repeat containing, antisense to TP73. This gene encodes a member of the WD repeat protein family. WD repeats are minimally conserved regions of approximately 40 amino acids typically bracketed by gly-his and trp-asp (GH-WD), which may facilitate formation of heterotrimeric or multiprotein complexes. Members of this family are involved in a variety of cellular processes, including cell cycle progression, signal transduction, apoptosis, and gene regulation. Studies of the related mouse protein suggest that the encoded protein may play a role in the process of ossification. [provided by RefSeq, Mar 2009] (NCBI Entrez Gene Database, 49856)

Set type: gene perturbation
Association: gene-gene perturbation associations by differential expression of gene A following perturbation of gene B
Measurement: gene expression by RNA-seq

Increased expression (244):
GJA9, SCGB3A1, TNFRSF6B, PRELP, ADRB2, UGT1A6, CELA3B, FOXA2, GLYAT, DRICH1, CLEC19A, CALN1, SPINK1, IL22RA1, ENTHD1, SIX1, HRH1, HTR6, CEMP1, ASB15, SLC5A7, MS4A4E, OR52H1, PI16, IZUMO3,
SERPINA11, SLC22A13, LYVE1, EML6, CCDC38, TMEM121, PDIA2, MISP, TREML4, TREML1, OXT, MMP20, BHMT2, ATOH8, TAS2R19, OCSTAMP, OR1L6, C9orf152, GABRA3, GABRA4, TAS2R8, MFAP4, GIMAP4, H2BC10, BHLHE40,
NOTUM, PTGER1, PCDH8, USP50, THSD1, CIMIP2B, OTOF, GBP3, BGN, SIM1, ASB11, SMLR1, SLC1A7, TMPRSS7, TMPRSS4, DTD1, POU2F3, NECTIN4, CCDC9B, FLACC1, CIMIP2C, RPS21-DT, C17orf114, C8orf90, TMA7B,
GREP1, H3-7, ACP4, CFAP299, PPDPFL, GARIN6, ABCB11, WNT9B, PIWIL3, CFAP99, CAPN14, IL12RB1, ACTL8, LIPC, ATP13A5, ELAVL4, USH1G, SCARA5, TAS2R3, ZER1, TNFRSF19, DAO, CD46, CFAP45, TBX3,
TLR8, C1orf162, SIM2, UROC1, SLC22A25, CATSPER3, CBLN3, CD79A, ARHGAP9, CFHR5, GSTT2, NUTM2D, ZNF132, AKR1B15, CNTF, KCNA6, KCNS1, ADORA3, CXCR4, TRIM7, CXCR6, LYPD5, CPSF4L, PFN4, GP1BA,
C9orf57, DHRS11, DMTN, PRSS53, LDLRAD2, ZMYND10, GPR50, HP, NGB, DEFB135, TIGIT, PTGIR, RHOT2, FAM163A, PATE4, CA5A, KIAA1210, CTSW, KLK6, AMH, SCNN1B, B4GALNT1, RPTN, CRHBP, OTOP2,
TMEM31, THBD, MAP3K19, KAZALD1, SPINK9, PSG3, CDH10, MAB21L3, GABRR1, LOC124900192, HCLS1, TAT, RGCC, OTOP3, PSORS1C1, CHIA, MAGEC3, NLRP9, NLRP1, PPP1R27, STOML3, PXDN, CDCP2, ANGPTL5, TAS2R43,
KRTAP8-1, NPC1L1, WNK4, OR56A5, TLDC2, PANO1, BTBD16, FAM81B, NRSN1, ZPBP, RDH16, SLC17A7, MRGPRX3, ICAM5, PPP1R35, CLPSL1, TUBAL3, PPY, CD8B, DEFB134, ZBED6, FGF17, CD80, LAMP5, SNTN,
DUOXA1, PPP1R3G, THEM5, C4BPA, ESPNL, POTEJ, CLVS2, EQTN, EPHX4, ANXA7, KLHDC9, ARPC1A, NPDC1, ACTR5, NARS1, CD22, SNRPE, LARP7, ST3GAL2, IER2, GPAA1, SNU13, UGT3A1, METTL13, ERI2,
COMMD8, GALM, PIGB, JAGN1, AP3S1, SLC23A1, OSTM1, TTC14, ZNF681, MATN2, ABHD5, TOR3A, TRMT1L, CCNY, SND1, RIT2, TNFRSF1B, RNASE1, CLDND1

Decreased expression (116):
PIGZ SLC39A13 SULT6B1 SPX SERTM1 SPTSSA CHRNA10 ACRBP ALDH1A1 APCDD1 MSL1 GAS2 ADAM21 ADAM32 NELL1 MAPKAP1 RBM12B LY6G5C OR8D4 ZSWIM4 PLEKHG4 CFAP70 CFAP74 COL19A1 ATP11C
ALOX15 ZNF436 IQCC QRFPR FAM156A GGT1 SLC5A11 THRSP CCDC13 PARP10 IFI6 SLC44A4 LRRC38 UPK2 MGAM S100A14 ALKAL1 ATAD1 CNNM1 C20orf204 CER1 MARCHF9 ZAR1L NTF4 BEAN1
NIBAN3 TAFA1 BAIAP3 G0S2 VTCN1 MYH15 SH3TC2 IL1R1 FBXL22 HID1 BEST4 RNF185 UNC5A SPMIP3 RASGEF1C CMTM2 RASA4B TROAP ZNF470 PPP1R1B TKT ROR2 ABCC6 E2F2 F8
NEDD8 RGS3 LRP3 SIAH1 TMEM132B TWF1 SOX7 GNAZ TRIM5 ZNF771 DBF4B HEATR5A TSGA10 SIRT4 JPH2 MAPK13 SHROOM1 LNPK LRP1 USP54 LTBP3 ADGRL1 ACSM3 GPC1 FLNB
KIF16B YTHDF1 ARHGEF39 RUNX2 PHAF1 RAB3IL1 TMED6 CHST9 SH3PXD2A TMUB2 TMEM200C RGS9 AGPAT1 ZNF385B SCARA3 CEP72
